Organism: Homo sapiens
Source: Enrichr library LINCS L1000 Chem Pert Consensus Sigs
Set type: genes differentially expressed after treatment with a drug or compound
Resource: https://maayanlab.cloud/sigcom-lincs/#/Download

Up-regulated or higher (248):
ABCC4, ACKR3, ACOT7, ACP5, ADAM12, ADAMDEC1, ADH1B, ADH1C, AIM2, AK4, AKAP12, ALCAM, AP1M2, ARG1, ARPP19, ATF1, ATOX1, ATP6V0E1, ATP6V1B2, AUH, BCL2A1, BIRC3, BIRC5, BNC2, BTG3,
C1S, C5, C7, CALD1, CAND1, CASP1, CASP10, CAV1, CCDC47, CCL19, CCL4, CCL8, CD177, CD200, CD83, CD86, CDC25A, CDC45, CDH1, CDK14, CEACAM6, CEACAM7, CENPX, CISH, CLIC5,
COL10A1, COL14A1, COL15A1, COL4A5, COL4A6, COL5A1, COL7A1, CTSC, CTSK, CXCL10, CXCL11, CXCL13, CXCL9, DCHS1, DCTPP1, DCUN1D1, DENND1B, DHRS2, DTL, EHF, EIF5A, EPHB2, ERAP2, ESRP2, ETHE1,
ETNK1, EXOSC4, EXTL2, FABP1, FAM162A, FASN, FBXO11, FCGBP, FGA, FGB, FGG, FGL2, FKBP1B, FMO1, FRZB, FXYD3, FZD6, G3BP1, GALNT12, GBP1, GCH1, GINS2, GNAI1, GNPTAB, GPA33,
GPC3, GPNMB, GPR137B, GPRC5A, GPX2, GREM1, GULP1, GZMA, GZMB, HEPH, HIBCH, HLA-DPA1, HMGCS2, HOXB6, HP, HSD11B2, HSPH1, ICAM1, IFRD2, IKZF1, IL2RB, IL2RG, IPO7, IRF4, ISG20,
ISL1, ITGA6, JAK2, JCHAIN, JPT1, JUNB, JUP, KAT2B, KLHL23, KRT16, LGALS3BP, LOX, LTBP4, LUC7L3, MAGEA1, MAGEA12, MAGEA3, MAGEA6, MAT2B, MATN2, MAX, MDFIC, MEIS2, MGAT2, MINK1,
MMP11, MMP12, MMP9, MN1, MRPL17, MS4A12, MYH10, NAT1, NHERF1, NKG7, NOP16, NOX1, NREP, NSG1, OGN, OLFM4, ORM1, PARM1, PBK, PCK1, PDGFRL, PEX11A, PFKFB3, PHTF2, PIM1,
PIR, PLA2G2A, PLAT, PLN, PMEL, PODXL, POGLUT2, PRAME, PRF1, PRKACB, PTCH1, PTGER4, PTTG1, PYCARD, RAB38, RARRES2, RGS1, RGS16, ROBO1, ROR2, RRAS2, RRM2, RRS1, RTN1, SAMSN1,
SCG5, SCNN1A, SCUBE2, SELE, SELENBP1, SERPINA1, SERPINB9, SERPINE2, SF3B3, SLAMF7, SLC16A1, SLC25A24, SLC26A3, SLC43A3, SLPI, SOCS1, SPTSSA, SRGN, SRSF1, STK10, SULF1, TBXA2R, TCEAL2, TCF21, TGFB1I1,
THBS1, THBS2, TK1, TMEM106C, TMEM14A, TMEM33, TMEM45A, TMT1A, TMX1, TNFSF4, TOX, TOX3, TRAPPC3, TRH, TYR, UGT2B17, VCAM1, VDR, WT1, XK, XPO7, ZFPM2, ZG16

Down-regulated or lower (246):
BMP7, IFIT1, DDAH1, JUND, SH3YL1, FGF9, HIP1R, TPCN1, ZKSCAN1, FUCA1, GPM6A, MET, CYP1B1, CD163, TSPAN5, HLA-A, MARCO, MAGED1, HEBP2, IRAK1, ARG2, PROM1, EFHD1, GPX3, ARHGEF6,
SLC1A3, PLAAT1, CENPB, NXN, IPO13, MKNK1, ADGRL4, AUTS2, AP5S1, TGFBR3, EMX2, TMX4, CHN1, CCR1, CHI3L1, MMP7, AKR1C3, SYCP2, RGL1, DSTN, RPL36, PABPC4, ABCC3, MERTK, RASSF2,
STT3A, TCF4, SCGB2A2, ACSL1, VSIG4, PTN, AKR1C2, SH3BP4, PTX3, CHN2, TOB1, PARP2, MAP1LC3B, EPHA3, PCDH9, KAZN, NPC2, KRT23, FASTKD5, S100A10, KCND3, MAOB, FAM110B, IFI44L, BCAT1,
ENG, SLC11A1, GNA11, RPS25, RNF41, EEF1D, FADS3, CNR1, ZBTB18, LSM5, NACC2, RPL14, JOSD1, TLR4, CES1, CXCL5, FAM107A, CLEC3B, BIK, SLC2A10, CD36, MYO6, EPHX1, CPA3, NRN1,
MRPS16, PGBD5, NDP, HBB, HIP1, CCDC92, MAN2A2, APOD, MAP7, CD84, ATF4, KRT19, DKK1, NELFE, AREG, CLPX, MT1M, ALDOA, BID, ANXA11, FPR1, ZSWIM8, BTG1, IRX5, PPA1,
SCARB2, LYVE1, SLC47A1, PDGFC, ADAM28, EPHA4, LRIG1, TENT5A, SLC5A6, IGFBP4, CYP27A1, CST3, ZNF395, TRPS1, CLCN4, CFD, CRYAB, QPCT, CUEDC1, TACSTD2, SELENOP, NEU1, PDE4DIP, VWF, INHBB,
MAP1A, GNAS, GLUL, ARHGAP29, FAM171A1, PLLP, SCRG1, DEPP1, NCAN, FTH1, RNASE1, PLAAT3, ZFP36L2, GMFG, STC2, PERP, IFT122, SIK3, IFI44, HECA, COLGALT2, WDR19, SC5D, ANXA1, TBL1X,
KCTD5, IFI6, CDC25B, TREM1, CCNI, TSC22D3, FOXG1, HLA-B, S100A8, MAP3K5, PAICS, ABL1, F13A1, APLP2, HNMT, BLNK, PLIN2, FABP7, EEF1B2, DEFB1, RERE, THEMIS2, CEBPG, BRINP1, SLC6A1,
MGLL, SCD, PCBP2, EPAS1, PABPC3, TUBB2A, GABRP, ACKR1, DOCK4, HACD3, SLC24A3, GFAP, IFNGR1, RBBP8, PLCB1, PELI1, CHAC1, SPINK2, VTCN1, TXN, EIF3L, YBX3, YBX1, NRIP3, SPRR3,
KCNJ15, ZIC1, CPVL, BTBD3, ASRGL1, CLU, IDH3B, EFNB2, TP53BP2, NFATC1, DOCK9, SORBS2, CHRNA1, ASPH, PRPF4, CORO2B, TGFA, DRC9, RGCC, ACSS3, GALNT6

Gene set: SA-1939079
